# Ctla-4 B-1A Immune Tolerance GSE161409 1

Organism: Mus musculus
Source: Enrichr library RNAseq Automatic GEO Signatures Mouse
Set type: genes differentially expressed between conditions of a GEO RNA-seq study

Up-regulated or higher (250):
Btk, Eif3j2, Sbno1, Pdcd6ip, Mis12, Prrc2b, Ep300, Gm42927, Depp1, Ireb2, Fgl2, Gatad2b, Igkv5-37, Cnot1, Camk1d, Actr2, Dag1, Rab7, Isoc2b, Gvin5, Lmo7, Nfya, Aacs, Kif2a, Elavl1,
Cish, Tbc1d15, Prkcg, H2bc11, Ddx6, Slmap, Ctdnep1, Gm6430, Clec16a, Clasp1, Psmc4, Prkar2a, Fyb1, Setd1b, Hdlbp, Rraga, Naa50, Ywhag, Il4i1, Heg1, Rere, Mdh2, Gbp7, Ncoa3, Tut4,
Plagl2, Dtx3l, Ogdh, Xiap, Dennd4a, Gse1, Pacsin1, Cdc25b, Sik3, Ptafr, Map2k3, Fnbp1, Lman2l, Rfx7, Elf4, Pcbp2, Ppp2r2a, Gnb1, Adam10, Ankrd17, Arfgef1, Pgd, Igkv9-129, Noa1, Nfatc2,
Gm42785, Pitpnb, Tlr9, Kpna3, Khdrbs1, Tubb6, Ythdf1, Cstf3, Crebbp, Pom121, Lnpep, Naa15, Ighe, Srrm2, Zfp654, Coro2a, Rab1a, Celf1, Rel, Polr2a, Ago2, C1qbp, Cltc, Ywhaz, Csnk2a2,
GM10025, Gm21985, GM28048, Ncoa7, Msn, Ddit4, Anxa11, Sp140l2, Prrc2a, Senp5, Myadm, Ccnd2, Arb2a, Kat6a, Pabpc1, Smarcc1, Mapre2, Lifr, Cmip, Rassf4, Ppp3cb, Pml, Pcbp1, Etfa, H2bc3,
Sf3a2, R3hdm2, Tet3, Hnrnpa3, Adnp, Tial1, Actn4, Diaph1, Itgal, Hif1an, Dhx9, Suz12, Rragc, Rsbn1l, Eif5b, Alkbh5, Pdia3, Tpt1, Tgfb1, Acadl, Dynll2, Dusp3, Ighv6-7, Fcho2, Fgd4,
Eif4a-ps4, Ccr6, Gbp5, Grb2, Zmiz1, Cbll1, AC168977.2, Sorcs2, Pik3c2b, Arid1a, Ssh2, Pmepa1, St3gal1, Hsp90ab1, Gm17131, Lpgat1, Hsph1, Tgs1, Fmnl1, Ammecr1l, Gm16503, Csnk2a1-ps3, Pitpna, Phc2, Prag1,
BC005537, Cnot6, Cdc73, Brd4, Erbb3, Clint1, Tmod1, Zfp609, Rin3, Prkd2, Uso1, Wipf1, Erlec1, Igkv13-85, Apbb1, Ubqln2, Ywhae, Insm2, Gpr176, Igkv6-20, Arf4, Pip4k2a, Tubb2b, Dpysl2, Ywhab,
Lama4, Apbb1ip, Fth1, Cbl, Kdm7a, Mreg, Sypl1, Gvin-ps2, AC133103.1, Igkv9-124, Raver1, Bltp3a, Igkv1-132, Prr12, Glg1, Ccnk, Rap1b, Csnk1g1, Kmt2d, Slpi, Tram2, Tpt1-ps3, Sec24a, Bicra, Nucleolin,
Gm2619, Anp32b, Ep400, Gm42857, Atxn2, St3gal2, Sos1, Hivep3, Spen, Arl2bp, Cers6, Card11, Nap1l1, Nfam1, Sema4d, Hipk2, Orm2, Stac2, Cbfa2t3, Ptges3-ps, Gm10146, Zmiz2, Plxnb2, Ap1s3, Pced1b

Down-regulated or lower (250):
Atrip, Cirbp, 1810049J17Rik, Fam177a, Ehd3, Ttn, Rhbdf2, Ighv2-9-1, Clk2, Icosl, Anapc11, BC049715, Ighv1-22, Fxr2, Micu2, Sgip1, Gps2, Gm28042, Igkv11-125, Fam177a2, H1f0, Rnf157, Ypel3, Alkbh6, Amz2,
Shisa5, Dhtkd1, Dhx16, Arhgap8, Stub1, Ifit3b, Wnt10a, Ltb, Kdelr1, AC133103.6, Fastk, Cdpf1, Scamp2, Zfp317, Tm7sf3, Tmem238, AC132444.4, Sema5b, Pirb, Gm20604, Lpcat2, Dmac2, Idh3g, FUT10, Nfkbia,
AC132444.2, Fam149b, Igkv6-13, Mt1, Ighg2b, Gm10642, Calm2, Ildr1, Ddx59, Ighv1-66, AC133103.7, Crebzf, Slamf7, Abtb2, AC125149.3, Aldoa, Prob1, Bscl2, Baiap2, Bbs2, Idh2, Hdac10, Igkv4-55, Pira2, Ptpn6,
Glo1, Sugp1, Hebp1, Zfpl1, Sptssa, Kmt5c, Sdhaf1, AC125149.2, Gm2427, Pop4, Ighv1-49, Uck1, Ighv1-71, Zc3h18, Il12a, Csprs, Hck, Ift46, F11r, Ppp2r3c, Wbp1, Ighv2-2, Rbm42, Gm16042, Apoe,
Ccdc9, Cmss1, Gsdmd, Jund, Akr7a5, Ap4m1, Rabep2, B3gnt2, Ighv13-2, Bckdha, Lrrc24, Sharpin, Lpcat3, Il3ra, Ppp1ccb, Rab24, Slc12a9, Fah, Zfp710, Lrrc45, Rpap3, Pcp4, Ighv1-81, Nsmce3, Ewsr1,
Bcl2l12, Mus81, Jmjd7, Ctps2, Gtpbp2, B3gnt8, Cpq, Naga, GM9864, Mpdu1, Taf8, Serpinb6a, Gpx7, Tnfrsf19, BC004004, Chkb, AC168977.1, Tmub1, Ccrl2, Inpp5k, Ppan, Stag3, Lage3, Srp54b, Phf1,
Gm10382, Ppdpf, Lmbr1l, Zfp810, R3hcc1, Crlf2, Dapk2, AC125149.1, Slc37a4, Zbtb24, Stat4, Fbxl4, Cbx7, Prss23, Rxylt1, Vps52, Zbtb22, Mrps30, B3galt4, Oas1c, Ggh, Tonsl, Pxn, Cmtm7, Dnajc9,
Zfp619, Ccdc22, Ighv1-9, Cyb5r3, Ntn4, Coil, Slc50a1, Pafah1b3, Gm15433, Clec2i, H3f3b, Dpm2, Gm10175, Ms4a6c, Rnf103, Kcnj1, Pink1, Capza1-ps1, Fancb, Pbx3, Adm, Pgls, Actr8, Frat2, Dolk,
Tecr, H2-Q5, Hspa2, GM14548, Dipk2a, Id3, BC005624, Pym1, Fbxw5, Nr1d2, Maf1, Adamts10, Pls3, N4bp3, Tifa, Igkj5, Dnah8, Rps4l, Sgk1, Ighv1-39, Tmem134, Adcy9, Leng9, Yju2, Chic1,
Ly6k, Lynx1, Ube2m, Srsf5, Pira1, Klhl21, Glo1-ps, Akt1s1, AC149090.1, Dalrd3, Rp9, Slc25a28, Cdk10, Sfi1, Arl5c, Nsmf, Acp6, Drg1, Zfp777, Slc26a6, Odc1, Prxl2a, L3mbtl3, Srp54a, Dnlz

Study: GSE161409
